CPC006 A375 24H-mw-a1-12-10.0
Homo sapiens, Enrichr library LINCS L1000 Chem Pert

Set type: genes differentially expressed after treatment with a drug or compound
Resource: https://clue.io/

Up-regulated or higher (204):
AAMDC ABCA5 ABCF2 ADAMTS7 ADAP1 AKAP8L AKAP9 AKR1B1 ALDH3A1 AMPH ANKRD10 AP2S1 APMAP APPL2 AQP1 ARC ARHGAP28 ARHGAP33 ARHGAP35 ARSD ATG13 ATOSB ATP2B3 ATP5MJ ATP6V0A1
AURKA BAP1 BCL7C BCLAF1 BMP4 BNIP3 BSPRY BTBD3 BTD BTF3P11 C11orf71 C1orf116 C1QA C2orf42 C5 CACNA1G CALR CALU CAPN10 CASP10 CAT CBR3 CCDC59 CCL25 CCND2
CCR9 CD44 CDC14B CDC42 CENPF CEP104 CHD8 CLIP1 COL4A3 COLEC12 COLQ COPS7B CRKL CRYGB CSF3R CYLD DDB1 DDT DDX31 DICER1 DISC1 DMTF1 DMWD DNAAF2 DNAJC24
DNALI1 DSTN DTNB DVL1 DYSF ECH1 EI24 ELF5 EN1 ENPP1 EPS15 EPS8L1 FAM174C FLOT1 FN1 FNBP1 FOXC2 FRY GABRB2 GALNS GALNT2 GAPDH GIN1 GPR107 GPR22
GPR50 GRM1 GTF2E2 GUCA1A GZMA H2BC4 H3C11 HACL2 HEMK1 HINT1 HLA-DRA HNF4G HOMER2 HSP90B1 HSPH1 HUNK HUS1 IGFBP1 IGHM IL16 INKA2 INVS ITGB1BP1 ITGB3BP ITM2B
ITPR1 KCND3 KDM3A KDM5B KIF18B KLHL26 KXD1 LAP3 MAP2K2 MAP3K7 MELK MLEC MPC2 MSX1 MTERF3 MYCBP2 MYOZ2 NABP1 NCR3 NPTN NPTX1 NR0B2 NR4A2 NR4A3 NREP
NUDT21 NUSAP1 ODR4 OGFOD3 P4HA2 PAGR1 PCNA PGGT1B PHGDH PIH1D1 PPP3CA PRCP PRDM5 PRPF18 PRR15L PTK2B PTMA PTPRF PWP1 RAD50 RAD9A RASL12 RBFOX1 REG1CP RFC2
RHOV RNF167 RNF34 SLC16A2 SLC27A3 SMYD3 SNX3 STUM SYTL2 SZRD1 TAF1A TAF4 TBC1D1 TCP10L3 TGFB2 TGFBR1 TLL2 TMEM106C TMEM230 TNIP1 TOMM70 TRPM3 TSSK2 UBE2C UBTD1
UTP14A YME1L1 ZNF512B ZNF586

Down-regulated or lower (160):
RMC1, CRNN, TRIM2, ADO, C2, GPATCH8, KIF14, CD4, PPIG, HES1, PLSCR1, SUGCT, CASKIN2, PTGER4, AKR1C1, SKIC8, ZMYM2, CEP97, COPB2, AP4E1, CDC34, AZI2, ADGRB3, AAGAB, ARPC4,
ARHGAP15, NISCH, CMAHP, DCAF8, NMT1, CD1B, ATP6V1D, AKTIP, CHRNB1, CSF1, AQP1, HSD17B12, CTAG2, CSPG4, HIF1A, ELK4, CLDN7, GRB14, ELF4, USP6NL, PUM2, STK10, FLJ11292, CSTF1, PLA2G15,
HHEX, HDLBP, SNHG20, CSNK2A1, CYP1A1, ABCD1, GAD2, COL8A1, CREBZF, DCK, CALM1, CDH8, EPS8L1, CPS1, GNAT1, HMGN4, DSCR4, TSPAN3, CALM3, CREBBP, ASS1, ASAP3, ADCY3, PRR5, GHITM,
DLK2, ETS2, DAG1, DYNLL1, GCAT, CACYBP, ATP9A, CHN2, ZNF593, CAMK2B, CHD3, DKK3, ZNF821, BCAT1, DIAPH1, ACHE, CSGALNACT2, CDC5L, ACVR1, DENR, ATRX, PIK3R3, ANAPC2, DLD, RADX,
DHRS7B, ELK1, FAM114A2, ALDH3B1, NIBAN1, ADCY2, ALDH6A1, GAB2, HBB, HOXB6, ZNF451, GZMK, DDR1, FZD7, NRXN2, XPNPEP3, ATF7IP, CD69, DHRS2, APC2, BNC2, ITGAE, EFNA4, ADAMTS2, EGFR,
KDSR, HLA-DRA, BCR, GRN, DUSP22, FN1, CRYZ, LINC00574, CRB1, CRY2, EBP, ASGR2, CPNE6, CPS1-IT1, BLCAP, NT5DC2, DNAH3, ADD3, BICD2, H2BC8, RETREG2, DSP, CACNB1, GHR, ADK,
CADM4, ABHD5, GNPTAB, GABBR2, HLA-DRB6, EVA1B, APOC4, CCDC92, GABBR1, FPGT
